TRPM3
Homo sapiens, Harmonizome dataset LINCS L1000 CMAP CRISPR Knockout Consensus Signatures

transient receptor potential cation channel, subfamily M, member 3. The product of this gene belongs to the family of transient receptor potential (TRP) channels. TRP channels are cation-selective channels important for cellular calcium signaling and homeostasis. The protein encoded by this gene mediates calcium entry, and this entry is potentiated by calcium store depletion. Alternatively spliced transcript variants encoding different isoforms have been identified. [provided by RefSeq, Jul 2008] (NCBI Entrez Gene Database, 80036)

Link: https://ncbi.nlm.nih.gov/gene/80036
Set type: gene perturbation
Association: gene-gene associations by differential expression of gene A following perturbation of gene B
Measurement: gene expression by L1000 assay

Increased expression (250):
IGFBP5, IGFBP2, XIC, LRRC17, STEAP1, E2F2, ZBTB18, TPM2, TNFAIP6, TLR4, TLCD3A, BID, TSPYL5, H2AC6, CRABP2, FGF13, LSM5, LAMP3, WT1, COL11A1, CXCL8, SLC44A4, OXA1L, PDZK1IP1, PSPH,
SFRP4, ACP3, ADM, PALLD, PPBP, CD83, DEGS1, SIRT3, SCGB2A2, HOXC10, CDH1, AZGP1, RGCC, CXCL14, SLC7A11, LYN, NVL, DAXX, EGR3, STK10, TBX3, IFI6, ABHD6, MEF2C, PDE4B,
TBC1D31, GSAP, MCL1, BCHE, SVIL, PRAME, BCL2A1, RUBCNL, MYH2, IRF9, STC1, USP18, NFKBIE, SNHG32, RNF167, CTSH, CD200, CDC42EP3, DES, GRB7, DRC9, SH2B3, NTRK2, RFC5, CCN3,
CD1E, CXCL1, KLK2, RELB, MYL1, TRPM4, PLAT, G0S2, NOD2, RGS10, MYBPC1, MX1, DNMBP, FMO1, GABBR1, OGA, PGGHG, ESR1, CXCL3, KRT15, NUP58, GPR183, KCNN2, NOX4, CCNB1IP1,
MMP11, IL1RN, BPHL, PF4, SAT1, ARMCX2, BBOX1, FLT3, LY96, OCRL, COPS7A, GADD45A, OGN, TFAP2C, SORD, KLK3, HSPH1, URI1, SLC4A1, WLS, ASPN, PMEPA1, CREB5, TMEM268, DUSP14,
TNC, ALAS2, KLK10, EHF, FOSL2, ARHGAP26, PTP4A3, CDH6, VTCN1, PRKD1, SH3YL1, MICA, IFI44, SCGB1D2, CD44, FKBP10, COL21A1, PTGER3, SPATS2, VOPP1, PCGF2, PLXDC1, TTN, GPATCH2, VCPKMT,
ACTA1, ZMAT3, PPP1R15A, KCNJ15, HCP5, FBXO28, MSRB2, SPARC, ZNF195, MYCL, NFE2L3, MARCKSL1, TIAM1, IFIT1, MIPEP, HLA-B, ZNF267, FHL1, GREB1, CRYBG1, CRIP1, LGALS2, HAT1, VEGFA, CELSR1,
MB, C1QTNF3, POLR1D, SPON2, ELOVL4, KLHL41, CD1B, POLR3G, ADRA2A, LRP2, SOX17, WFS1, SH3BGR, MSMB, ECI2, LARP6, KCNE4, ADAM19, MYL2, NSG1, SMPX, H2BC12, ADAT1, PHF11, ALG13,
NRN1, CXCL5, FOXN3, NIBAN1, SLC1A1, FGR, TRAF4, MEIS1, SLC25A12, ASTN2, SEL1L3, COL1A2, GALNT3, AMMECR1, AKAP12, ATP2A1, POGLUT1, RAB21, PCYOX1L, ZNF804A, EEF1D, THY1, IRF7, PKIA, IFI27,
SIDT1, UST, FZD1, RCAN1, GPRASP1, COL3A1, ZNF277, SRR, AHSP, MMP7, NOTCH3, PELI2, ITGA4, LHFPL6, HLA-DOB, MAPKAPK5-AS1, CASP2, PLGRKT, ENAH, POLG2, LDB2, LTB, CSRP3, ADPRM, RBM48

Decreased expression (248):
AKR1C2, POLR2D, CLU, ID1, IKZF1, AKR1C1, CHP1, DHRS2, SLPI, MAGEA3, RB1, CARMIL1, AKR1C3, C1QB, GPX3, F3, C3, RHOBTB3, S100P, CD163, C1QA, MMP2, CFH, CD14, FGFR3,
ID2, AHSG, PHACTR2, MGLL, ITIH2, DYNLL1, CXCL9, DPYD, SLC39A8, VSIG4, SCD, PLPP3, APOH, CDA, KRT7, HSD17B2, FGA, SFN, NNMT, BST2, PERP, STXBP2, ALDH1A1, S100A8, MT1H,
PON3, MT1HL1, TFPI, TMBIM1, APOA2, TIMP3, TMT1A, CDO1, PLTP, ADI1, GNAS, ALB, ZMIZ1, MT1X, MT1E, PLK1, IGFBP1, DAPK1, S100A9, ABCA8, SERPINE2, APOA1, TGM2, SLCO2B1, TOB1,
PLA2G2A, SPINK1, MS4A4A, YTHDF1, TRIM29, AGPAT2, HPGD, FASN, APOB, ID3, RBPMS, STEAP3, GNE, KRT8, TMEM176B, FN1, HLA-DQA1, LGR4, PPL, PDZD2, FOXD1, NR2F6, BSG, HK2, SLC27A2,
KRT18, MCOLN1, AURKB, GPX2, L1CAM, RXRA, CDC20, CPE, MT1M, SNAP25, HAMP, PCSK6, TTR, SERPING1, CES1, DPYSL2, POU2AF1, WASHC4, CEBPA, RCAN2, MAP7, CPM, HMGCS2, SC5D, TENT5A,
PTGIS, PCDH9, PAX6, FSTL3, GDPD3, CST3, MT1G, PMP22, GLDC, AMBP, VTN, SLC1A3, CPS1, SLC26A2, ENG, MAGEA12, MT2A, PSD3, C4BPB, BEX1, ZNF91, PLIN2, MYO5C, SOWAHC, CRP,
ARHGEF40, SNX7, MPRIP, ACSL3, FGL1, INA, SMAD7, TNS3, ASGR2, SERPINA5, DNAJC6, ORM1, SORL1, ADH1B, ABCC3, PPP2R1B, DHDDS, NMNAT2, IQGAP2, FST, TPSAB1, EPB41L4B, ADSL, STS, S100A4,
SERPINA7, NCOA6, CD38, CCDC92, CHGB, CPB2, CPNE1, TM4SF4, APOC3, KLF9, RHOF, FGG, CREG1, GAREM1, RPA3, ANPEP, VAMP8, TMEM176A, SLC2A6, DMD, SAMSN1, TGOLN2, NPC1, WASF2, AOX1,
SIK1, H2AX, EDEM1, HNRNPA3, GABRE, STAP2, PLBD1, CDKN2C, NFASC, PGBD5, UCKL1, SERPINA4, QPRT, CALR, APOD, IL18, ELOVL2, VPS72, RETSAT, CPT1A, F2, LGALS3BP, PLXNB2, PDGFRA, ACD,
TUBB4B, COMT, HP, SDC2, FADS1, P2RX5, ITGBL1, SLC25A13, CD52, AXL, MUC1, QKI, PRDX4, SCGN, SH3BGRL3, PPP1CB, HYOU1, FABP1, HNRNPM, SLIT2, PLSCR4, KIF5C, KIF1B
